BSG
Homo sapiens, Harmonizome dataset LINCS L1000 CMAP CRISPR Knockout Consensus Signatures

basigin (Ok blood group). The protein encoded by this gene is a plasma membrane protein that is important in spermatogenesis, embryo implantation, neural network formation, and tumor progression. The encoded protein is also a member of the immunoglobulin superfamily. Multiple transcript variants encoding different isoforms have been found for this gene. [provided by RefSeq, Jul 2008] (NCBI Entrez Gene Database, 682)

Link: https://ncbi.nlm.nih.gov/gene/682
Set type: gene perturbation
Association: gene-gene associations by differential expression of gene A following perturbation of gene B
Measurement: gene expression by L1000 assay

Increased expression (250):
FGFR3, ID1, SPRED2, AUTS2, KRT5, TRIM29, ID3, SERPINB5, SIRT3, SPRR1B, SPRR1A, FIS1, FOLR1, SFN, PI3, ALDOA, CXCL14, SEMA3C, PTGS2, CLCA2, S100A2, TP63, DLK1, ADD3, HSPB1,
SPRR2B, TXLNA, KRT6A, SPRR3, ADIRF, ZNF652, ZNF395, ADCY3, AREG, LOX, KRT6B, FOXG1, GNAS, KRT16, PPP1R3C, ELN, TNNT1, MECOM, DYNLL1, LOXL1, FKBP14, PDZD2, FGFR1, PERP, PFKL,
SPRY2, HEY1, GUSBP3, TOX, FABP5, KLF5, TYRP1, TMEM50B, CPNE1, TUBB2A, COL6A1, ITPKB, MAP7, PKM, PRKD3, LTBP1, CRABP2, LRRC17, SPRY4, NTRK2, S100A7, BHLHE41, GATD3, AQP1, BCL11A,
KRT13, PCOLCE, TIMP3, BTG3, PPL, DSG3, FGFBP1, TBC1D16, ZNF264, GPI, BEX3, ENPP2, MN1, CEACAM5, GSTP1, CLU, SPINK5, MLF1, CNN2, COPZ2, DOK5, HMGN1, LYPD3, LCP1, KRT14,
LAGE3, CA12, TMEM204, HK1, ADAT1, COL4A3, ENO1, GLTP, EZR, AQP3, MSLN, KCNJ2, FSTL1, DSP, PHACTR4, POLR2L, MANF, CHN1, TMEM243, RPS6KA2, RPA3, KRT17, EFNB2, DDB2, OXTR,
XPNPEP1, SEMA5A, DALRD3, FAM107A, WEE1, MAGEA3, COX7B, JADE2, SDC1, PRSS21, TCF4, SLPI, SERF2, SELENOP, CEACAM6, EMP2, CBX1, MNAT1, UBE2G2, KIF3B, ERGIC3, STC2, QPRT, PLAGL1, TNS3,
ICAM3, BBOX1, PITX3, CARMIL1, GJA1, LOXL2, SMARCD2, CYP4B1, NPR3, ECM1, RIPK4, MRC2, CCNF, CAPNS1, PLPP3, MCM2, NRN1, NEBL, TP53TG1, FBXO11, IGSF3, AK1, PPARG, ILK, BACE2,
JPT2, APOLD1, FOXD1, CHMP7, MAB21L1, ADH5, PSMC3, MCM5, GRAMD2B, CDK2AP1, TM4SF1, SLC39A4, FBN2, VOPP1, TRIP13, TUBB4B, ITGBL1, MBOAT2, AKIRIN1, METRN, TPSAB1, TPBG, CHEK2, TAGLN2, CPE,
RBBP4, DSC2, CAD, MAP3K6, AQP4, ID4, ALPL, MST1R, EPRS1, FABP4, CEMIP, MAGI2, ADAMTS1, MMP3, PIGP, FGFR4, MXRA7, WFS1, GPSM2, MPRIP, UBL4A, AURKB, VWF, SLC2A1, PRKAR2A,
CSK, EMX2, DNASE1L1, RASA4, CALML3, CETN2, TTC3, MMP9, GTF2H3, HTRA1, IVL, LAMA5, POLR2J2, MYL6B, EIF3I, SNX11, LRRC15, FOXF2, PRMT1, CLEC3B, MARCKS, IGFBP2, PPP1CA, DUSP2, AMPD3

Decreased expression (249):
IFI44L PLAAT4 HS2ST1 PLOD2 CYP1B1 SERPINA3 APOD NVL PLAAT3 RARRES1 KYNU IRS2 WASHC4 FGL2 MX1 PTGER3 NUDT9 GZMA SAMHD1 IFI44 LPAR6 SLC1A1 CCL8 VLDLR ABCA8
GRB14 RCBTB2 IFI6 CLEC2B LYN GBP1 CCL5 GULP1 MMP7 CXCL11 PRKCB CCL4 ADO HSPA6 CTSL ACSL1 SPOCK1 GBP2 ISG15 MAFB CMAHP FYB1 STAT1 ALDH1A1 GOLM1
TOX3 LXN SERINC5 TSPAN8 DEGS1 IFIT1 CALCA USP3 TCIM MICU2 SFRP4 SNX10 TLK2 RABGGTB TDO2 SCPEP1 TGM2 NCAM1 CTSC PCP4 LSM5 ELOVL5 CCR1 OSR2 DPP4
BCHE NPY1R ARHGAP29 LUM NELL2 CPVL ALDH1A3 DDX60 EVI2A GAS7 MPDZ IGF1 NKG7 FCGR2B GLA SORBS1 RAMP1 PLN PLA2G2A LAT2 KLRK1 EDRF1 HSPA1A DIO1 FCN1
BAG2 CXCL1 OPN3 XAF1 SMPDL3A CHN2 SLC12A8 NPM3 CX3CR1 DPYD REG1A ZDHHC6 ARHGDIB RIGI VNN1 CCR2 SORBS2 CCL2 PTS SPON2 IFI27 KMO SERPINB9 IGFBP5 PRKAR2B
PRKACB INPP4B PHLDA2 FGB FCER1G OSBPL8 ST3GAL6 ITGAM GNLY KCND3 SERPINA5 TGFBR3 GATA6 KLK2 GABBR1 KLK3 LGR5 DUSP10 MSMB LST1 CALCB RTN1 HNMT GLIPR1 CASP7
CCL20 SERPINB2 ARL6IP5 EFHD2 NR2F2 LGALS13 CYBB ATP8B4 GZMB SFRP1 RGS10 ARL8B COL15A1 MAOA IQGAP2 ALOX5 AZGP1 PLIN2 HOMER3 CD2 WASL GNA11 PARP8 HGD SNAP25
DMXL2 CD46 BPHL SHTN1 AKAP12 GZMK ITPR1 SRSF11 HERC5 MCAM DES KCNN2 STEAP1 MGP CXCL8 LIPG EPB41L3 TMEM176B GABRP SPTSSA PLA2G7 CHRDL1 SELENOF CD69 RAB20
BNIP3 NRCAM S100A4 PTPRE GREB1 H2AC25 IFI16 TUBB6 KHDRBS3 SOAT1 NOL8 AMMECR1 NFE2L3 CD55 TARP TRIM37 NAV3 MCTP1 NID1 CTH GIMAP6 TDRD7 PLCL2 PPP1R1A HTATIP2
MNDA CUX2 DOCK4 HSD11B1 CD36 THSD7A ATP6V1D MICAL2 CPM NEU1 AOX1 PCTP MS4A6A PDLIM3 GPR65 CD14 SEC62 SH3BGRL CITED2 MICB CRYAB GAS1 DAPK1 SLAMF7
